BRD-K98490050_-666_MCF7_6.0_h_10.0_um
Homo sapiens, Harmonizome dataset LINCS L1000 CMAP Signatures of Differentially Expressed Genes for Small Molecules

Set type: small molecule perturbation
Association: gene-small molecule associations by differential expression of gene following small molecule perturbation
Measurement: gene expression by L1000 assay

Increased expression (22):
- GAS6 (growth arrest specific 6)
- ARL4C (ARF like GTPase 4C)
- SDC4 (syndecan 4)
- FABP4 (fatty acid binding protein 4)
- ECM1 (extracellular matrix protein 1)
- PTPRE (protein tyrosine phosphatase receptor type E)
- CDKN1A (cyclin dependent kinase inhibitor 1A)
- RGCC (regulator of cell cycle)
- IRF6 (interferon regulatory factor 6)
- DCN (decorin)
- MIR22HG (MIR22 host gene)
- DENND1B (DENN domain containing 1B)
- MPO (myeloperoxidase)
- CLIC5 (CLIC family member 5)
- SEMA6A (semaphorin 6A)
- FAS (Fas cell surface death receptor)
- 1060P11.3
- NR4A3 (nuclear receptor subfamily 4 group A member 3)
- PDGFA (platelet derived growth factor subunit A)
- AREG (amphiregulin)
- GPM6B (glycoprotein M6B)
- DDB2 (damage specific DNA binding protein 2)

Decreased expression (16):
- HOXC10 (homeobox C10)
- TOP2A (DNA topoisomerase II alpha)
- KIF2C (kinesin family member 2C)
- DDX10 (DEAD-box helicase 10)
- CHI3L2 (chitinase 3 like 2)
- TNC (tenascin C)
- PBK (PDZ binding kinase)
- BAG3 (BAG cochaperone 3)
- KIF14 (kinesin family member 14)
- TNFSF10 (TNF superfamily member 10)
- UBE2S (ubiquitin conjugating enzyme E2 S)
- SPTBN1 (spectrin beta, non-erythrocytic 1)
- TM4SF1 (transmembrane 4 L six family member 1)
- PDLIM5 (PDZ and LIM domain 5)
- LBR (lamin B receptor)
- MYC (MYC proto-oncogene, bHLH transcription factor)
